Ranolazine_NCI-H2030
Homo sapiens, Harmonizome dataset Tahoe Therapeutics Tahoe 100M Perturbation Atlas

Ranolazine perturbation in NCI-H2030 cell line (Tahoe Therapeutics)

Set type: drug perturbation
Association: gene-drug perturbation associations by differential expression of gene following drug perturbation
Measurement: gene expression by RNA-seq

Increased expression (100):
PABPC1 TXNRD1 GRAMD1B FTL HSP90AA1 IGF2 FGB PPP3CA PM20D1 RTN4 AP2B1 WDR43 SLC2A3 RBM39 SLC38A2 RBM25 ZNF292 TPD52 ECT2 KHDC4 SEMA3C TFPI2 NUP58 NAMPT PCBP2
HSP90B1 CCNL1 USP3 CYRIB PUM1 CHN1 VEZT YBX3 NPM1 PPP2R2A ADAM9 NCEH1 TOP2A NOP58 EIF3H ARHGEF12 HDAC9 QKI PHLDA1 RPS4Y1 MARCHF6 PFDN2 LANCL1 CNOT1 HNRNPC
KLF6 TAF1D SF3B2 EIF4A1 MATR3 SIK3 UBE2D3 RNF145 SLC38A1 MIS18BP1 CTNNB1 RBPJ SYNCRIP NEK7 ENAH YME1L1 MKLN1 KMT2E BCLAF1 ARL5B ANKRD28 MTF2 FOSB GPRC5A CAPZA2
OSBPL9 PAWR NOL10 WBP11 RLF FGG MCL1 SLC7A11 CRY1 RHEB MTMR3 BHLHE40 NOLC1 BZW2 NUP153 TRA2B RAD21 PA2G4 TMEM87A HBS1L PLEKHB2 DGKD SIN3A RHOA CRIM1

Decreased expression (100):
GAPDH, MT2A, IGFBP3, VIM, ACTG1, TPT1, IER3, PITPNC1, RPS8, ERO1A, ROBO2, THSD4, COXFA4L3, SAMD4A, FTH1, CMIP, SHANK2, RPL31, RPL35A, S100A10, PYGL, EGFR, AHNAK, HLA-B, POTEF,
SERPINE2, RPS27A, RPS17, RPLP1, FAM107B, LGALS1, AGAP1, KCNMA1, RPL23, DST, RPS23, S100A6, RPL19, NDRG1, CALM1, RPS29, STC1, PDE4D, RPL37A, RPS24, SH3KBP1, DOCK5, SMOC1, MAP1B, ANGPTL4,
GBE1, RPS25, ZSWIM6, SIPA1L1, CUX1, MYO1E, AKAP12, IGFBP4, RPL34, EXT1, SOD2, BASP1, RPL26, ARPC2, USP34, ARHGAP26, FNDC3B, RPS15, CTBP2, LDHA, ATXN1, RPS16, EPAS1, FLNB, PCNX4,
RPS11, S100A9, TPM1, GOLGA4, TAF15, TPM4, RPL12, LRRFIP1, RPS6, RPS27, ASPH, IL6, PPIB, TRIO, BIRC6, RPL37, MAP7, VPS13B, HLA-E, CD44, ANKRD11, GOLGB1, EHBP1, PTPRJ, NF1
